Gene set: GPR128 knockdown 96h A549
Species: Homo sapiens
Database: Enrichr library L1000 Kinase and GPCR Perturbations
Set type: genes differentially expressed after knockdown, knockout, mutation or overexpression of the named gene
Resource: https://clue.io/

Up-regulated or higher (300):
NOLC1, GAST, FLAD1, ISL1, BCAM, HOXD12, ZNF556, AKAP5, MMP28, ETV2, TAF1B, IGLV6-57, DCAF4, PDE12, GOLGB1, RING1, ZBTB7B, EVI5, ZCCHC4, GART, CDK12, OPN1SW, CBFA2T2, FDXR, GUCY1B2,
ALX4, GDAP1, MIR600HG, HIKESHI, PRICKLE3, SCAMP1, SETMAR, PRDM10, SPAM1, SLC13A1, MTFR1, TUT1, LRRC37A3, BAZ2A, SLC26A1, LPAR2, SCN2B, KIAA0408, HMGCR, PITPNM3, BUB1, PRP4K, PLAAT2, SOX11, KCNE1,
ARR3, PCDH9, MAP3K13, E2F2, B3GALT1, C3orf36, MYH7B, ARL15, POU3F4, ELL, GPER1, NR2E3, ZIC4, EIF5A2, KRTAP1-1, TRIM23, MTUS2, NCR2, CROCCP3, KRTAP1-3, EGF, GRIK1, HRH2, ADAMTS13, PKNOX1,
CST7, DELEC1, C8orf44, ZNF550, ARHGEF15, EPCIP, FADS2, KRTAP2-4, CCT8L2, ATG4B, ESRRB, LCOR, FRK, ADAM3A, ZFR, UBQLN4, DPY19L2P2, RAD52, LOC729799, HSPE1, ADO, FAM20B, LBX1, ENTREP2, SREBF2,
EEF1G, TOR1B, TGS1, ELP6, ZNF701, GTF3C3, ZNF675, B3GALT5, NPBWR2, COL4A5, FXR1, TRABD, INPP5E, TRPM1, TRIM15, FLJ42627, RNF19B, BTG4, LFNG, CTLA4, PCDHGA3, OR7C1, DSTYK, CBX6, CPB1,
CCND1, JHY, TKFC, DIAPH3, WIZ, TMED7, ZC3H7B, ERC1, OCRL, PSMD6, H4C13, ADRA1D, PCDHGA11, TAS2R13, AHCYL2, TRMU, CEP68, CYRIB, H2AC15, CCZ1, PDE6B, WSCD2, NOX1, STRN3, NR2C1,
INS, HCG4B, SLC11A1, ZNF154, CEP295, MTNAP1, ZNF224, RXFP3, CHPF, PDX1, IREB2, KLHL12, BICDL1, RNASE3, SOX1, SLC39A9, MAPK4, OLFML2A, FABP2, OAS1, IL12RB1, MARCHF2, IL15RA, SLC2A11, CASP2,
ART4, AGGF1, RAB40C, SPATA6L, PARP6, GNAT3, ZNF480, NYX, TP53I11, GRID2, PPARA, LDAH, PSMB2, ARMC1, TIAM2, DMP1, ANKRD53, ZFHX2, MAGI1, MAU2, LMF2, PRX, FSTL4, NOTCH4, CFAP46,
ST18, TECTA, NFRKB, NCKAP1, SH2D3C, OR2J3, ELAVL2, RMDN1, FBXW10B, MAGEC3, SMG7-AS1, DPP3, CASP10, FBXL12, COPA, RFXAP, BMP7, SP1, DAXX, FOXE1, TAAR2, FN1, NCOA2, NHLH2, DIRAS2,
TEP1, H2AC6, GAB2, ZNF549, ALDH3B2, GK2, H3C6, IFIH1, ZKSCAN8, ZFC3H1, CLC, SPIN2A, MYCT1, NAGA, OR1F2P, DNAJC13, CACNA1B, RAD50, ZNF749, CHD4, SPRYD7, MTMR8, SLC35A1, SYF2, MAPRE2,
NR4A1, LATS1, PDE7B, CYTH4, SIRT4, FPR3, TOP3B, FGF2, SCRN3, TUB, ZNF35, PWP2, IFNA2, BTBD8, ERBIN, SPATA31F2P, TBC1D22B, KITLG, MAP3K7, REM1, XPNPEP3, ZNF133, TAOK3, CYB5B, NEK4,
METTL5, TUBB1, EPB41L5, SLC34A1, AGAP2, SORD, CDK18, LAMTOR2, MSRA, DSCR4, ERMAP, H6PD, SIKE1, SI, SUPT7L, VENTXP1, NAT8B, H4C7, FBXL8, ZNF702P, TAS2R9, DUX4L8, TAS2R10, ALPK1, CRYBG2

Down-regulated or lower (300):
AAGAB, ACTR5, ADAM2, AGTR2, AKAP11, ALG3, AMDHD2, ANAPC15, ANK3, ANKHD1, APTX, ARFGAP1, ARHGAP45, ARMH3, ASL, ATP5F1D, ATP5PO, ATP6V0C, ATP8A2, ATXN2L, B3GAT3, BANP, BIRC5, BRCA1, BRD1,
BRMS1, BSN, C1orf159, C1orf216, C6orf47, CACNG1, CACYBP, CASC3, CBLB, CCDC22, CCDC9, CCRL2, CDC25A, CDK19, CDK2AP1, CENPN, CERS2, CFL1, CHRNA9, CHST3, CHTOP, CHUK, CNOT9, CNPY2, COPS8,
CREM, CSNK1G2, CST8, CTH, CUL2, CXCR3, CYB5R1, CYLC2, CYP4A22, CYP7B1, DAZAP1, DBNDD1, DCAF1, DCAF10, DCAF17, DCTPP1, DDX19A, DDX31, DLL3, DNAJA4, DNAJC9, DNALI1, DNASE2B, DNM1, DOHH,
DPH2, DTNA, EBNA1BP2, EMID1, ENDOU, EPB41L4A, EPHX3, EPN2, ETV6, EXOSC2, FADS1, FAM120C, FASLG, FAU, FBXO5, FNDC8, FRG1, GAMT, GCDH, GEMIN4, GGCX, GIPC1, GNAS, GOLIM4, GPR25,
GRK6, GRTP1, GSG1, GZMM, H2AX, HEATR1, HILPDA, HINT1, HMGB1, HMGXB3, HS3ST1, HSD17B10, HSPA8, HTR1F, HTT, INVS, ITGB5, ITSN2, KCNAB3, KCNK7, KIF13B, KIF1C, KIF5B, KIR3DX1, KISS1,
KLC2, KLHL20, KRT24, KRT84, LAS1L, LDB1, LIFR, LIMK1, LINC00115, LINS1, LOC254896, LRRC8E, MAK16, MAP4K2, MBD2, MBIP, MBOAT7, MCOLN3, MCPH1, MEF2D, MELTF, METAP1, MIS18A, MKRN3, MLEC,
MOS, MPL, MRPL17, MRPL49, MRPL58, MRPS14, MRTFA, MTDH, MTMR14, MTO1, MUL1, MYOZ3, NAA60, NCAPD3, NCAPH, NCLN, NEK2, NENF, NLE1, NOL6, NOP56, NUFIP1, NUP54, NUP88, NUP93,
OGFOD2, OTUD3, PAGR1, PARD3, PASK, PCDHB11, PCIF1, PCLAF, PDCD2, PDE11A, PHC3, PHF8, PHKA1, PHKG1, PHLPP2, PIN1P1, PKD2L2, PKMYT1, PLA2G3, PLEKHO2, POLA2, POLR2C, POLR2L, POLR3K, POU2F1,
PPP1R17, PPP2R2D, PPP4C, PPP4R3B, PPRC1, PRC1, PRIM1, PROSER1, PSMA7, PSMB5, PSMC3IP, PTTG1, PYY2, RARA, RBL1, RBM10, RBM22, RBMXL2, RERGL, RFC5, RFWD3, RFX7, RGL1, RHBG, RHOG,
RNF8, ROBO4, RP2, RPL12, RPL14, RPL36AL, RPLP1, RPN1, RPS2, RPS6KC1, RSRC2, RUNX2, SERINC1, SF3B2, SFXN3, SHB, SHCBP1, SIPA1L3, SIX5, SLC25A32, SLC61A1, SLC6A16, SMG6, SMYD5, SNAPC5,
SND1-IT1, SNHG14, SNRNP25, SNRPD3, SOD3, SON, SPATA1, SRBD1, ST3GAL2, STAG3L1, STIL, SUCLG1, SULT1E1, SUPT6H, SUV39H2, TCP10L3, TESPA1, TFB1M, THAP10, TIAL1, TINF2, TMC7, TMEM126B, TMEM186, TOP3A,
TPI1, TRAF6, TRMO, TSC22D2, TUBB4B, TULP1, U2AF2, UBE2E1, UBXN6, UCP2, UMPS, VAPB, VDAC2, WDR4, WDR59, WDR74, WTAP, XRCC1, ZDHHC7, ZMYM5, ZNF324B, ZNF395, ZNF639, ZNRD2, ZZEF1
